Organism: Homo sapiens
Source: Harmonizome dataset Tahoe Therapeutics Tahoe 100M Perturbation Atlas
Set type: drug perturbation
Association: gene-drug perturbation associations by differential expression of gene following drug perturbation
Measurement: gene expression by RNA-seq

Increased expression (100):
- COL6A3 (collagen type VI alpha 3 chain)
- FN1 (fibronectin 1)
- MYH9 (myosin heavy chain 9)
- CALR (calreticulin)
- ENO1 (enolase 1)
- EEF2 (eukaryotic translation elongation factor 2)
- PABPC1 (poly(A) binding protein cytoplasmic 1)
- LDHA (lactate dehydrogenase A)
- HSP90B1 (heat shock protein 90 beta family member 1)
- SPARC (secreted protein acidic and cysteine rich)
- VEGFA (vascular endothelial growth factor A)
- ACTG1 (actin gamma 1)
- PSD3 (pleckstrin and Sec7 domain containing 3)
- PPP1R15A (protein phosphatase 1 regulatory subunit 15A)
- VIM (vimentin)
- HSP90AB1 (heat shock protein 90 alpha family class B member 1)
- PARP14 (poly(ADP-ribose) polymerase family member 14)
- AHNAK (AHNAK nucleoprotein)
- NPM1 (nucleophosmin 1)
- P4HB (prolyl 4-hydroxylase subunit beta)
- ZBTB20 (zinc finger and BTB domain containing 20)
- CANX (calnexin)
- PCBP2 (poly(rC) binding protein 2)
- ANKRD11 (ankyrin repeat domain 11)
- HYOU1 (hypoxia up-regulated 1)
- COL4A1 (collagen type IV alpha 1 chain)
- APP (amyloid beta precursor protein)
- B2M (beta-2-microglobulin)
- NFE2L1 (NFE2 like bZIP transcription factor 1)
- COL3A1 (collagen type III alpha 1 chain)
- RPL3 (ribosomal protein L3)
- EIF4A1 (eukaryotic translation initiation factor 4A1)
- PKM (pyruvate kinase M1/2)
- POTEF (POTE ankyrin domain family member F)
- ENO2 (enolase 2)
- MYL6 (myosin light chain 6)
- VMP1 (vacuole membrane protein 1)
- AXL (AXL receptor tyrosine kinase)
- PLEC (plectin)
- ZC3HAV1 (zinc finger CCCH-type containing, antiviral 1)
- PTMA (prothymosin alpha)
- IFI6 (interferon alpha inducible protein 6)
- RPS3 (ribosomal protein S3)
- CALU (calumenin)
- CSDE1 (cold shock domain containing E1)
- LOXL2 (lysyl oxidase like 2)
- EIF1 (eukaryotic translation initiation factor 1)
- HSPA9 (heat shock protein family A (Hsp70) member 9)
- RIGI (RNA sensor RIG-I)
- HDAC9 (histone deacetylase 9)
- GOLGB1 (golgin B1)
- HNRNPA1 (heterogeneous nuclear ribonucleoprotein A1)
- COL1A2 (collagen type I alpha 2 chain)
- ANXA1 (annexin A1)
- TPM3 (tropomyosin 3)
- IGFBP7 (insulin like growth factor binding protein 7)
- MBNL1 (muscleblind like splicing regulator 1)
- COL5A1 (collagen type V alpha 1 chain)
- COL7A1 (collagen type VII alpha 1 chain)
- YBX1 (Y-box binding protein 1)
- BRD2 (bromodomain containing 2)
- DPYSL3 (dihydropyrimidinase like 3)
- BNIP3 (BCL2 interacting protein 3)
- DNAJC5 (DnaJ heat shock protein family (Hsp40) member C5)
- SP100 (SP100 nuclear body protein)
- SFTPA2 (surfactant protein A2)
- EDIL3 (EGF like and discoidin domains 3)
- SLC7A11 (solute carrier family 7 member 11)
- UBR4 (ubiquitin protein ligase E3 component n-recognin 4)
- EIF2AK2 (eukaryotic translation initiation factor 2 alpha kinase 2)
- PDIA6 (protein disulfide isomerase family A member 6)
- ITPR3 (inositol 1,4,5-trisphosphate receptor type 3)
- PLEKHA4 (pleckstrin homology domain containing A4)
- FLNA (filamin A)
- TPM4 (tropomyosin 4)
- GOLGA2 (golgin A2)
- DYNC1H1 (dynein cytoplasmic 1 heavy chain 1)
- ADAR (adenosine deaminase RNA specific)
- LNPEP (leucyl and cystinyl aminopeptidase)
- FLNB (filamin B)
- FAM20C (FAM20C golgi associated secretory pathway kinase)
- THRAP3 (thyroid hormone receptor associated protein 3)
- COPA (coat protein complex I subunit alpha)
- FBN1 (fibrillin 1)
- BIRC6 (baculoviral IAP repeat containing 6)
- HNRNPR (heterogeneous nuclear ribonucleoprotein R)
- MCL1 (MCL1 apoptosis regulator, BCL2 family member)
- MACF1 (microtubule actin crosslinking factor 1)
- ATF4 (activating transcription factor 4)
- ARHGAP35 (Rho GTPase activating protein 35)
- DSTN (destrin, actin depolymerizing factor)
- CDK13 (cyclin dependent kinase 13)
- IQGAP1 (IQ motif containing GTPase activating protein 1)
- NOTCH2 (notch receptor 2)
- AP2A1 (adaptor related protein complex 2 subunit alpha 1)
- EIF3A (eukaryotic translation initiation factor 3 subunit A)
- CSNK1A1 (casein kinase 1 alpha 1)
- AKAP9 (A-kinase anchoring protein 9)
- CHD9 (chromodomain helicase DNA binding protein 9)
- GNAI3 (G protein subunit alpha i3)

Decreased expression (100):
TRIO, IER3, CD44, STC1, CXCL8, ELL2, ITGA2, TFPI, GAPDH, NKAIN3, TM4SF1, PDE10A, NDRG1, RUNX1, EXT1, INHBA, CDH13, SERPINE1, ATP13A3, BHLHE40, NAMPT, ADAMTS6, IL6ST, FNDC3B, DCBLD2,
CADM1, HMGA2, DPYD, F3, JARID2, UBR5, MTSS1, ANTXR2, ZFAND3, GLIS3, ERO1A, LTBP1, SEMA5A, CLMP, RLF, COL1A1, OSMR, H1-0, RBMS3, RPL35A, TNFRSF10B, RTN4, QKI, RICTOR, TPT1,
ZNF292, PLOD2, PPP3CC, THY1, PTK2, RASA2, UBC, KDM7A, SNX9, MYO10, HAS2, HYCC1, S100A10, GFPT2, COL6A1, RPL12, CLIC4, SLC20A1, ITGB1, ABI3BP, ALCAM, SEC24A, BNC2, NALF1, GOLT1B,
SLC5A3, FRMD4A, DLG1, TRAM1, GBE1, PAG1, TMEM158, NEDD4L, MARCKS, MAPK8, NFKBIZ, UBE2E2, TMEM263, PXDN, RPS6, HIF1A, USP3, PNRC1, TSC22D2, TIMP1, RPL34, ADM, SERPINE2, NAV2, HMGA1

Gene list: Binimetinib_HS-578T
Binimetinib perturbation in HS-578T cell line (Tahoe Therapeutics)
